Organism: Homo sapiens
Source: Enrichr library LINCS L1000 Chem Pert
Set type: genes differentially expressed after treatment with a drug or compound
Resource: https://clue.io/

Up-regulated or higher (117):
AKR7A2, AKR7A3, ALDH1A3, ALDH5A1, ANKRD10, AP3S1, ARMCX2, BEX4, CADM1, CAV1, CCN1, CCN2, CD24, CDKN1C, CDKN2C, CELF2, CFI, CHMP1B, CLU, CRIP2, CTSB, CTSO, CYFIP2, CYRIA, DDX17,
DRAP1, DST, EGR1, EGR3, EIF5A, ENPEP, EPHX1, FGF13, FHL2, FOLR1, FOSB, FOSL1, FUCA1, GATAD1, GOLGA8A, GPNMB, GPR137B, GSTM3, GSTP1, H1-2, H2BC5, HLA-DPA1, HLA-DQA1, IFITM1, IL6,
KCNE4, KLF7, KLF9, LAMP1, LAMP2, LIF, LOC339290, LOX, LYN, MAFB, MAOA, MEF2C, MEG3, METRN, MT1E, MT1F, MT1G, MT1H, MT1HL1, MT1X, MT2A, MXI1, NMU, NR3C1, NR4A1,
NR4A2, NR4A3, NUCB1, OLFM1, OSBPL1A, PCBP2, PCCA, PDE8B, PDP1, PELI2, PLAT, PLAU, PLOD2, POLR2E, PRKAR2B, PROS1, REL, RHOBTB3, RNMT, SERPINA3, SLC39A6, SMYD3, SORD, SRSF11, STC1,
TCEAL9, TCF4, TFPI2, TIMP3, TIPARP, TMSB15A, TMT1A, TP53TG1, TPO, TPP1, TSPAN7, TUSC3, TXNIP, UBE2E3, UCHL1, ZBTB20, ZMAT3

Down-regulated or lower (79):
- ATG3 (autophagy related 3)
- ABCG2 (ATP binding cassette subfamily G member 2 (JR blood group))
- HNRNPA2B1 (heterogeneous nuclear ribonucleoprotein A2/B1)
- UBE3C (ubiquitin protein ligase E3C)
- PLXND1 (plexin D1)
- SYNCRIP (synaptotagmin binding cytoplasmic RNA interacting protein)
- IGL (immunoglobulin lambda locus)
- DNAJB6 (DnaJ heat shock protein family (Hsp40) member B6)
- CCNB2 (cyclin B2)
- HEATR1 (HEAT repeat containing 1)
- XBP1 (X-box binding protein 1)
- TNS1 (tensin 1)
- TM4SF1 (transmembrane 4 L six family member 1)
- YWHAE (tyrosine 3-monooxygenase/tryptophan 5-monooxygenase activation protein epsilon)
- CCT5 (chaperonin containing TCP1 subunit 5)
- MRPS30 (mitochondrial ribosomal protein S30)
- JMJD6 (jumonji domain containing 6, arginine demethylase and lysine hydroxylase)
- SORL1 (sortilin related receptor 1)
- HSPA8 (heat shock protein family A (Hsp70) member 8)
- S100P (S100 calcium binding protein P)
- ATP1B1 (ATPase Na+/K+ transporting subunit beta 1)
- ANXA7 (annexin A7)
- LBR (lamin B receptor)
- PDZRN3 (PDZ domain containing ring finger 3)
- CRYBG1 (crystallin beta-gamma domain containing 1)
- CEACAM5 (CEA cell adhesion molecule 5)
- S100A10 (S100 calcium binding protein A10)
- MBNL2 (muscleblind like splicing regulator 2)
- LASP1 (LIM and SH3 protein 1)
- KRT14 (keratin 14)
- CEACAM7 (CEA cell adhesion molecule 7)
- SNRPB (small nuclear ribonucleoprotein polypeptides B and B1)
- DCK (deoxycytidine kinase)
- CD164 (CD164 molecule)
- IVNS1ABP (influenza virus NS1A binding protein)
- NOP56 (NOP56 ribonucleoprotein)
- FGG (fibrinogen gamma chain)
- HOXA10 (homeobox A10)
- CALM1 (calmodulin 1)
- S100A9 (S100 calcium binding protein A9)
- PSMG1 (proteasome assembly chaperone 1)
- PCNA (proliferating cell nuclear antigen)
- AUTS2 (activator of transcription and developmental regulator AUTS2)
- S100A7 (S100 calcium binding protein A7)
- TMEM97 (transmembrane protein 97)
- CDC25B (cell division cycle 25B)
- TEX10 (testis expressed 10)
- MYO5C (myosin VC)
- ACSL1 (acyl-CoA synthetase long chain family member 1)
- DKK1 (dickkopf Wnt signaling pathway inhibitor 1)
- CCNC (cyclin C)
- CEACAM1 (CEA cell adhesion molecule 1)
- MARCKS (myristoylated alanine rich protein kinase C substrate)
- CCNA2 (cyclin A2)
- LAMB1 (laminin subunit beta 1)
- TAGLN2 (transgelin 2)
- ADAM10 (ADAM metallopeptidase domain 10)
- TM9SF3 (transmembrane 9 superfamily member 3)
- IGFBP4 (insulin like growth factor binding protein 4)
- DCN (decorin)
- LTF (lactotransferrin)
- TLE1 (TLE family member 1, transcriptional corepressor)
- MBNL1 (muscleblind like splicing regulator 1)
- IGHM (immunoglobulin heavy constant mu)
- DNAJA1 (DnaJ heat shock protein family (Hsp40) member A1)
- SLC35F2 (solute carrier family 35 member F2)
- HNRNPH1 (heterogeneous nuclear ribonucleoprotein H1)
- CDH1 (cadherin 1)
- MCM3 (minichromosome maintenance complex component 3)
- MID1IP1 (MID1 interacting protein 1)
- OXA1L (OXA1L mitochondrial inner membrane insertase)
- CEACAM6 (CEA cell adhesion molecule 6)
- FGB (fibrinogen beta chain)
- TOB1 (transducer of ERBB2, 1)
- EGLN2 (egl-9 family hypoxia inducible factor 2)
- HMGB3 (high mobility group box 3)
- POLE2 (DNA polymerase epsilon 2, accessory subunit)
- JPT2 (Jupiter microtubule associated homolog 2)
- FBL (fibrillarin rRNA 2'-O-methyltransferase)

Set: LJP008 HT29 24H-CGP-60474-0.04
